WHSC1 (DataSet_03_471)
Homo sapiens, KnockTF

Method: differential expression after knockdown or knockout of a transcription factor or cofactor; direction is not given

Most changed genes, in the source's order (500):
CLDN18, SPOCK3, FAM86B1, CFH, MIR671, ROS1, APCDD1L, DMBT1, RP9P, RABL2A, PPP4R4, TXLNB, DNAH7, CCDC74B, RASL11B, TSPAN8, TMPRSS5, GDA, HTR2A, FOXD3, KCNQ2, HECW2, PTGER3, CELF4, FAM95B1,
SMOC1, VAX1, SNORD26, PCDHGC3, IL12B, CDH13, SCGB3A2, TNFSF12-TNFSF13, RAB38, GCNT4, FAM78A, PCDHGB3, PCDHB8, LRCH2, CCDC160, TNFSF8, FAM25G, HSD17B6, EVI2B, COL15A1, FRY, PKHD1L1, PTCHD1, KCNH3, CCNB3,
PHACTR1, SAA2, LTB, CIDEA, P2RY6, MERTK, GPRIN3, NRG2, PIWIL3, OLR1, ESM1, C3, CYBRD1, SIX3, TMPRSS3, CITED1, SLC16A5, ROCK1P1, KRT83, SNORD45B, OR2B6, ITGA4, PRAF2, GAPT, CACNA1G,
UNC5D, FAM3D, TMED6, SNORD58B, SNORA52, ARPC4-TTLL3, FOXP3, FZD9, TFR2, S100A8, C11orf96, DCDC2B, TIE1, HSD3B1, CYP39A1, SMCR5, SSC5D, KRT37, CD93, NTNG2, RASL10A, PHOSPHO1, FEZF1, STMN2, CCDC154,
CDHR2, SLC8A2, SERPINB3, GCOM1, C10orf67, NAP1L5, COX7A1, CD27, CORO6, LTC4S, SNORA68, PCDH10, LRIT3, OLIG1, SLC5A10, VGLL1, REP15, MFAP2, SNORD30, SNORD83B, SPATA6, CHADL, MESP2, NPY, NOX1,
GPR162, BAALC, PLA2G10, N4BP2L1, NXF3, MN1, UGT2B7, CAMK1G, TACR2, SPAG6, SCIN, ZNF396, IL23A, USP29, LANCL3, DNAH12, PLSCR4, EPHA5, GYG2, FAM43A, ARHGAP44, PTENP1, PALM3, CFAP184, LILRB4,
ETV2, GABRD, TBX2, AIRE, ITPK1-AS1, RGS2, SYNGR3, RDH12, PCDHB10, TMEM132B, ZNF382, ENTPD3, FAM20C, LRRC19, PLA2G4C, CCDC62, CXCL5, SPINK2, SLC13A4, ISM1, SPON1, ABCG2, C5AR1, ROPN1L, ADAMTS2,
USH1G, LY75, BST1, TTC16, NKAIN1, SLC46A2, PHACTR3, LILRA5, CCDC17, GOLGA6L6, SYT5, C8orf48, ZNF556, CD101, ICAM2, FRMPD2, MZB1, SAA1, KANK3, SHC2, NME5, HOXB8, ZNF285, UNC5A, VILL,
SLC6A7, TG, EYS, TAS2R3, TNF, AKR1C2, PGLYRP1, OPCML, DCAF12L2, LAMB4, LMO2, SNORA24, SCARNA22, SNORD94, MIR1248, CALML6, GPR83, TRIM71, F10, INHBE, INSL3, MAN1C1, FOLR1, SLC16A8, MARCO,
DIO2, CYP3A7, C20orf173, CMTM1, KRT6B, CYP3A43, SLC23A1, LILRB2, MAP6, GABRA1, GP5, GPNMB, MCHR2, JPH4, FSTL5, MMP1, HHIPL1, FBXL8, RTN1, CLEC4E, PYGM, EGFL8, RASGRP1, TNFSF10, RASD2,
AQP4, PLCL1, NPY6RP, STAC3, FUT5, DGCR5, ITIH4, CLDN22, ARHGAP25, ZNF569, OLFM1, RIBC1, ALK, TBX6, GLTPD2, SLC9A2, SFTPD, PODN, ILDR2, LEF1, DCLK2, PSPN, CLCA2, LEPR, AMZ1,
SPAG8, EBLN2, CXCR5, AMDHD1, NPR1, IL2RA, MIA, SERPINB2, MUC6, TAS2R20, NOS3, MX2, NPR3, NOTUM, EVX1, MYO15A, PDE10A, KLK8, PLAC9, MEOX1, SFTA1P, KCNJ8, CSF3, NPL, RRAGD,
KIAA0319, CPNE5, NEU2, RGPD1, TTPA, HVCN1, C9orf152, AMPH, ABHD14A-ACY1, FAM13C, GSTT2, ZNF575, ZNF804A, WDR88, CA9, COL6A3, PCDH7, MFAP3L, CALB2, ZNF774, C12orf56, ADCY5, CLEC4C, INPP5D, MYO16,
ATP8B4, H19, NCF1, PCDH20, ABAT, NAP1L3, FAM53A, CD160, HPCAL4, CNIH2, TNNI3, PRSS1, A1CF, KRTAP4-9, CNTNAP4, ROR2, RAB37, DAPK2, GLIS1, MUSTN1, FCRLA, ABCA10, MYH15, HOXD4, IFT70B,
SNAP91, HLF, TF, RUNDC3A, PRKG1, KLRK1, TSPAN16, CCDC144NL, GJB4, RLN2, MIRLET7B, SCG5, C16orf54, ZNF844, SNX31, LTF, IGSF22, CDH12, CTSE, PCSK6, PDGFRA, GRIN2C, RAET1L, ACTBL2, ANGPT4,
BEND7, CD70, SYCE1L, NECAB2, ZNF415, TBCB, TM4SF19, LHX2, CCDC152, BLID, RFPL3, CLYBL, OR4C6, TMEM37, VIPR1, CMA1, HMSD, KCNK7, TMEM200C, PALMD, EPHB1, SLC10A5, COL17A1, GHRLOS, TM4SF5,
FGF14, FAM86B2, DBIL5P2, CDRT15L2, PLAC8L1, RGS17, ITM2A, FAM178B, SLC17A9, YPEL4, GAGE1, CAMKV, GADD45G, C2orf66, HMGCS2, MAF, HPD, CD247, COL4A3, GRM4, REEP1, B3GAT1, DHH, GABRR2, FGA,
ENDOU, KCNJ6, PRF1, PCDHGA12, CDHR5, GPD1, ERMN, ACE2, NLRP9, SORCS3, PTPRD, CPN2, MMP3, PAX5, WBP2NL, KISS1, DNAH3, KRT3, ESPNL, TEX19, NOD2, CYBB, PDZRN3, EBI3, HLA-DRA,
KLK1, ZNF843, C1QTNF4, IRX4, SOX2, TREM1, ESAM, SNORA66, SNORA11, NIPAL2, SNORA41, TUBAL3, NNMT, NPFF, SGK1, SNORA81, IFI44, SNORD57, SNORD36A, NGF, TIGD3, MIR641, MIR429, EHD2, HSPA12B,
DYNLT3, TBC1D19, SNORA33, EPX, OMP, ST6GALNAC1, ANKRD45, FBLL1, SP5, CHRNG, NR1H4, ZFR2, RAB40A, CASP7, FER1L6, ANXA10, UGT3A1, TNFRSF11B, AMHR2, GHRL, QPCT, ACER2, BCL2L14, CSGALNACT1, GFI1
